Screen: Increased/decreased resistance to drug in K-562, Metformin 10.0 mM
Species: Homo sapiens
Database: BioGRID ORCS
Description: CRISPR screens were carried out using different small molecule mitochondrial inhibitors to study genetic pathways that aggravate or suppress mitochondrial dysfunction.
Cells: K-562 (Chronic Myeloid Leukemia Cell Line)
Setup: Drug Exposure, 15 Days, Metformin 10.0 mM
Phenotype: cell proliferation
Library: Brunello (human) (CRISPRn, knockout, Cas9)
Format: Pool, positive and negative selection
Genes scored: 11102
Analysis: Delta Z scores
Hit criterion: Score.1 (Z-score) < -2.4 OR Score.1 (Z-score) > 4.8
Study: To TL (2019), PMID 31730859

Hits (12):
- PET117 (PET117 cytochrome c oxidase chaperone): Z-score 5.85
- ATP5F1A (ATP synthase F1 subunit alpha): Z-score 5.39
- SEC23B (SEC23 homolog B, COPII component): Z-score 5.24
- IDH3A (isocitrate dehydrogenase (NAD(+)) 3 catalytic subunit alpha): Z-score 5.15
- EMC6 (ER membrane protein complex subunit 6): Z-score 5.11
- MTCH2 (mitochondrial carrier 2): Z-score 5.07
- NDUFB4 (NADH:ubiquinone oxidoreductase subunit B4): Z-score 4.94
- DLST (dihydrolipoamide S-succinyltransferase): Z-score 4.92
- TMED10 (transmembrane p24 trafficking protein 10): Z-score 4.82
- GOT1 (glutamic-oxaloacetic transaminase 1): Z-score -2.42
- GPI (glucose-6-phosphate isomerase): Z-score -2.74
- PFKP (phosphofructokinase, platelet): Z-score -4.77
